# Bestatin_NCI-H596

Organism: Homo sapiens
Source: Harmonizome dataset Tahoe Therapeutics Tahoe 100M Perturbation Atlas
Set type: drug perturbation
Association: gene-drug perturbation associations by differential expression of gene following drug perturbation
Measurement: gene expression by RNA-seq

Bestatin perturbation in NCI-H596 cell line (Tahoe Therapeutics)

Increased expression (93):
GAPDH, VIM, TMSB10, RPS12, HSP90AB1, ERO1A, ASPH, MT2A, HSP90B1, RPL23, PABPC1, EEF2, RPS3, HSPD1, RPL12, FTL, PSD3, ELL2, RPS13, RPL37, NDRG1, RPL8, EGFR, CXCL8, EIF4A1,
RPL11, EIF1, EFNA5, NPM1, PITPNC1, RPS17, RPS24, RPL37A, PTMA, GBE1, RPS8, RPS6, KCNMA1, RPS19, PDE4D, NAMPT, RERE, HNRNPC, PRRC2C, RACK1, RPL35A, DNAJC5, POTEF, IGFBP3, HIF1A,
RPLP1, CD55, PDPK1, NUP58, FNDC3B, HSP90AA1, ANKRD12, PGK1, APP, ERRFI1, TTC3, TPT1, UGCG, GPRC5A, PICALM, COG5, PPP2R5E, ENO1, USP34, TAX1BP1, BCLAF1, CANX, SRRM2, YBX1, RBMS3,
RPS20, SEC31A, ITCH, FMNL2, KMT2E, ANKHD1, AKAP9, RBM25, MARCHF6, PTK2, TRIO, SLC2A3, NFAT5, WAC, ANXA2, LDHA, DSCAM, MACF1

Decreased expression (100):
- GPC6 (glypican 6)
- FN1 (fibronectin 1)
- IMMP2L (inner mitochondrial membrane peptidase subunit 2)
- MYCBP2 (MYC binding protein 2)
- FOXP1 (forkhead box P1)
- ZFAND3 (zinc finger AN1-type containing 3)
- CNKSR3 (CNKSR family member 3)
- VCL (vinculin)
- MMAB (metabolism of cobalamin associated B)
- RIGI (RNA sensor RIG-I)
- PHLDB2 (pleckstrin homology like domain family B member 2)
- NABP1 (nucleic acid binding protein 1)
- ARID2 (AT-rich interaction domain 2)
- HERC4 (HECT and RLD domain containing E3 ubiquitin protein ligase 4)
- MAML2 (mastermind like transcriptional coactivator 2)
- RUNX1 (RUNX family transcription factor 1)
- SGIP1 (SH3GL interacting endocytic adaptor 1)
- PTPRG (protein tyrosine phosphatase receptor type G)
- JARID2 (jumonji and AT-rich interaction domain containing 2)
- NCOR2 (nuclear receptor corepressor 2)
- EXT1 (exostosin glycosyltransferase 1)
- PDLIM5 (PDZ and LIM domain 5)
- HIVEP2 (HIVEP zinc finger 2)
- CPEB4 (cytoplasmic polyadenylation element binding protein 4)
- MBD5 (methyl-CpG binding domain protein 5)
- SMYD3 (SET and MYND domain containing 3)
- RNF213 (ring finger protein 213)
- ANO6 (anoctamin 6)
- CALU (calumenin)
- NKD1 (NKD inhibitor of Wnt signaling pathway 1)
- FRMD5 (FERM domain containing 5)
- TAS2R14 (taste 2 receptor member 14)
- DOCK4 (dedicator of cytokinesis 4)
- TBC1D5 (TBC1 domain family member 5)
- CAMKMT (calmodulin-lysine N-methyltransferase)
- ITGB1 (integrin subunit beta 1)
- ARID1B (AT-rich interaction domain 1B)
- SLC38A2 (solute carrier family 38 member 2)
- UBR5 (ubiquitin protein ligase E3 component n-recognin 5)
- HSPA5 (heat shock protein family A (Hsp70) member 5)
- GLIS3 (GLIS family zinc finger 3)
- CD2AP (CD2 associated protein)
- SLC5A3 (solute carrier family 5 member 3)
- YAP1 (Yes1 associated transcriptional regulator)
- SQSTM1 (sequestosome 1)
- SOD2 (superoxide dismutase 2)
- OSBPL8 (oxysterol binding protein like 8)
- AGAP1 (ArfGAP with GTPase domain, ankyrin repeat and PH domain 1)
- CLIP2 (CAP-Gly domain containing linker protein 2)
- ANKRD28 (ankyrin repeat domain 28)
- NAP1L1 (nucleosome assembly protein 1 like 1)
- ALCAM (activated leukocyte cell adhesion molecule)
- BTAF1 (B-TFIID TATA-box binding protein associated factor 1)
- ARB2A (ARB2 cotranscriptional regulator A)
- MBNL2 (muscleblind like splicing regulator 2)
- ARID4B (AT-rich interaction domain 4B)
- AP3B1 (adaptor related protein complex 3 subunit beta 1)
- STAT3 (signal transducer and activator of transcription 3)
- NPAS2 (neuronal PAS domain protein 2)
- STK24 (serine/threonine kinase 24)
- COL5A2 (collagen type V alpha 2 chain)
- AKAP12 (A-kinase anchoring protein 12)
- VMP1 (vacuole membrane protein 1)
- WSB1 (WD repeat and SOCS box containing 1)
- ZSWIM6 (zinc finger SWIM-type containing 6)
- ZBTB20 (zinc finger and BTB domain containing 20)
- TBC1D8 (TBC1 domain family member 8)
- MYO1E (myosin IE)
- ZNF292 (zinc finger protein 292)
- PKM (pyruvate kinase M1/2)
- PTPRM (protein tyrosine phosphatase receptor type M)
- TBC1D22A (TBC1 domain family member 22A)
- KDM4C (lysine demethylase 4C)
- RB1CC1 (RB1 inducible coiled-coil 1)
- IQGAP1 (IQ motif containing GTPase activating protein 1)
- STRN3 (striatin 3)
- PHLDA1 (pleckstrin homology like domain family A member 1)
- BAZ2B (bromodomain adjacent to zinc finger domain 2B)
- PRKCA (protein kinase C alpha)
- RTN4 (reticulon 4)
- FNDC3A (fibronectin type III domain containing 3A)
- PRELID2 (PRELI domain containing 2)
- JMJD1C (jumonji domain containing 1C)
- RAPGEF2 (Rap guanine nucleotide exchange factor 2)
- KMT2C (lysine methyltransferase 2C)
- NF1 (neurofibromin 1)
- SERPINE1 (serpin family E member 1)
- PARD3 (par-3 family cell polarity regulator)
- YWHAZ (tyrosine 3-monooxygenase/tryptophan 5-monooxygenase activation protein zeta)
- ANKRD11 (ankyrin repeat domain 11)
- GLG1 (golgi glycoprotein 1)
- PDE10A (phosphodiesterase 10A)
- FBXO11 (F-box protein 11)
- NIPBL (NIPBL cohesin loading factor)
- ACTG1 (actin gamma 1)
- RAP1B (RAP1B, member of RAS oncogene family)
- ARHGAP12 (Rho GTPase activating protein 12)
- PLOD2 (procollagen-lysine,2-oxoglutarate 5-dioxygenase 2)
- GFPT1 (glutamine--fructose-6-phosphate transaminase 1)
- RBM39 (RNA binding motif protein 39)
